CPC020 PC3 6H-BRD-K35573744-10.0
Homo sapiens, Enrichr library LINCS L1000 Chem Pert

Set type: genes differentially expressed after treatment with a drug or compound
Resource: https://clue.io/

Up-regulated or higher (30):
- ABR (ABR activator of RhoGEF and GTPase)
- MELK (maternal embryonic leucine zipper kinase)
- EPOR (erythropoietin receptor)
- AP3S2 (adaptor related protein complex 3 subunit sigma 2)
- CEP97 (centrosomal protein 97)
- AMZ2 (archaelysin family metallopeptidase 2)
- NR0B2 (nuclear receptor subfamily 0 group B member 2)
- POLD4 (DNA polymerase delta 4, accessory subunit)
- ERGIC3 (ERGIC and golgi 3)
- NR0B1 (nuclear receptor subfamily 0 group B member 1)
- AGRN (agrin)
- CD81 (CD81 molecule)
- ALDOB (aldolase, fructose-bisphosphate B)
- EP300 (EP300 lysine acetyltransferase)
- SMC1A (structural maintenance of chromosomes 1A)
- PTK2B (protein tyrosine kinase 2 beta)
- HSPH1 (heat shock protein family H (Hsp110) member 1)
- IGHM (immunoglobulin heavy constant mu)
- PHGDH (phosphoglycerate dehydrogenase)
- BTN3A3 (butyrophilin subfamily 3 member A3)
- AMIGO2 (adhesion molecule with Ig like domain 2)
- TMEM258 (transmembrane protein 258)
- SYNGR3 (synaptogyrin 3)
- NREP (neuronal regeneration related protein)
- FN1 (fibronectin 1)
- CLN3 (CLN3 lysosomal/endosomal transmembrane protein, battenin)
- ANKRD12 (ankyrin repeat domain 12)
- CCR3 (C-C motif chemokine receptor 3)
- UBE2C (ubiquitin conjugating enzyme E2 C)
- DCUN1D4 (defective in cullin neddylation 1 domain containing 4)

Down-regulated or lower (30):
ITGA6 ZYX INHBE ZNHIT2 ZNHIT6 MAPKAPK2 ZSCAN16 NUS1P3 NAV2 ETF1 ENPP1 HLA-DRA NPAS2 FERMT2 TMEM230 OXA1L CDC14B ZSCAN12 ZNF79 ZNF783 APMAP KIAA0509 KCNJ16 GNL3L ARID5B
DDX3X ZNHIT3 RECK COCH L1CAM
